Gene list: MALAT1 OE human GSE9951 sample 1584
Species: Homo sapiens
Database: Enrichr library Gene Perturbations from GEO
Study: GSE9951
Set type: genes differentially expressed after knockdown, knockout, mutation or overexpression of the named gene
Resource: http://www.ncbi.nlm.nih.gov/geo/

Up-regulated or higher (286):
HSPB1, DHCR7, CCRL2, MRTO4, LOXL1, COL4A2, ORMDL2, FARSA, DNAJC17, NSG1, AP2M1, SAA2, RPN1, ALYREF, RPL18AP3, POTEKP, PSMD3, KCNK6, TNFRSF12A, SDC4, BCAP31, P4HB, NELFE, ABCC1, LPCAT1,
HS3ST2, CAPG, TXN2, MSN, TFPI2, S100A9, UFC1, PDCL3P4, EDF1, PPRC1, CRABP2, NIP7, HGS, CRTC2, YIPF3, LCN2, CD81, GAA, GPS1, ANKRD36B, HSF4, NOP56, KRT75, SELENOW, RPP25,
SH3BGRL3, CRIP2, NET1, RELB, RPS19BP1, RASA4B, FLAD1, PLEC, ARL6IP4, PLP2, GPX3, CXCL3, CSRP1, ZMYND19, ARL4C, IGFBP6, TIMP1, LSR, BSG, C8orf33, TEX264, SUGP1, PSAP, PI3, IGFL1,
CEMIP2, TPD52L2, MRPL54, ANTKMT, SCAND1, MYADM, KRT16, LOC339807, SERPINB2, SLC43A3, KRT6B, CLMP, VASP, AQP3, DLST, TAGLN2, ZNF593, ID1, IER2, HSP90AB1, HLA-B, TUBA1A, PLAT, PQBP1, DUSP4,
CHIA, TOE1, MMP1, SPRR1A, RBM4, PDIA3, ODC1, METTL2B, SGF29, MYDGF, SLC7A5, LAMB3, NEFH, FLJ16124, PXDN, RALY, SACK1G, PRDX5, TMEM200A, HPCAL1, RPL29, ACTBP9, IL32, TMEM141, FIS1,
DHX37, CORO1C, THBD, MAEA, ITPRIP, CCDC80, GPR137B, BAG1, GREM1, AATF, MRPS2, TAGLN, HSDL1, TPRG1L, UQCC3, MYL7, SH3BP5L, CCDC43, ZNHIT1, GPRC5A, GLIPR1, PPIB, UPP1, AKAP12, MFAP2,
AP2S1, SPHK1, RPS4XP6, CTSH, RFC2, PPM1G, FAM229A, CENPB, AJAP1, VPS37B, MON1A, LOC100507054, RBM38, CELP, HYAL2, S100P, AUP1, HMOX2, IGFBP3, COPG1, SLPI, ENO1, RHCG, BRI3BP, IL24,
KRT33A, PSMD13, FLNA, PRCC, ADAMTS1, FOSL1, UXS1, CTSD, FTL, NPTX1, DKC1, BMP2, FST, SPATA2L, FADS3, ABHD16B, FLNC, SERPINE1, SDC1, CCT2, TWIST2, CTSC, RPS14P3, TMBIM1, SSR2,
ATG101, SLC61A1, KANK3, PCDH7, ATP6V0D1, CRLF1, FLNB, VKORC1, HADHA, CCT7, ADAT1, PPIF, B4GALT5, LAD1, MYG1, TMEM160, ACTB, DAW1, SRM, RABAC1, ASS1, ITGA3, KLF5, FZD9, PORCN,
NDUFA13, MATN2, SPRR1B, CD59, TTTY14, FAM167A, ITGA5, METRNL, MYO1E, SPEM1, KRT17, ELOVL1, RPLP0P6, MXRA5, S100A7, LMNB2, MMP9, SLC27A4, ATP6V0B, IFRD2, ACTN4, TMEM158, FBXW5, GPAT3, PHB1,
STEAP1B, FOS, POR, LY6G6F, MED9, CREB3, ADRM1, RFXANK, FNDC10, MDK, NUDT1, ZYX, FSTL3, WDR46, PPAN, SLC25A1, BLVRB, C12orf57, MYL9, PTHLH, MMP3, SCUBE1, RFWD3, PHETA1, CYB561D2,
MAGOH, USP11, CDC37, KRTDAP, YIF1A, SLC4A3, TKT, INO80E, CFL1, GYS1, EMP3

Down-regulated or lower (314):
GOLPH3L, MX1, LHX4-AS1, COPG2IT1, SLC16A14, SLIT2, SLFN12, STC2, NUF2, MICU3, ZNF404, NEAT1, KIF20A, CCDC146, BBS12, TBC1D31, GNG11, C17orf67, LOC100506718, DEPDC7, IFIT1, LOC100506130, ZNF415, PNMA8A, KIF18A,
PRELID3B, OVOS2P, PCMTD1, GOLGA6L5P, CXCL11, ACYP1, FRK, RPL38, C7orf57, SLC22A12, LURAP1L, FLJ37201, G2E3, TRIM59, SCARNA15, LOC100507455, LRRC25, PABPC4L, GUSBP3, CCNG1, TCHH, GOLGB1, CENPE, EMC2, CLHC1,
AKAP9, STEAP2, KLRC1, FKTN, CCNA2, FBXL19, USP54, SYNE3, SNRNP48, NNT-AS1, LOC100506318, BCLAF3, ANKRD20A3P, IFIT2, PSRC1, ZNF695, IFNE, CCDC191, HERC5, LOC100288693, CR1L, CEP55, LOC100506076, TOP2A, RICTOR,
BTBD8, LOC100509558, DEPDC1, CTBP1-DT, MIF-AS1, MSANTD2, RASA1, TRIM52, H2AC11, ZNF682, LOC100286909, PRB4, LOC100286895, TPRG1, ZFP37, OAS1, LCA5, TNFSF10, GOLGA8H, IRF2, CCDST, KIF3A, SNX15, DUSP5P1, HOGA1,
GIMAP2, PGAP1, ANKRA2, SLC2A10, CXCL10, ZNF107, ANKRD36, CMPK2, NANOG, GABARAPL1, LOC730101, SAMD9, CCDC122, GABPB2, ZNF280C, NRIP1, RB1CC1, OPHN1, GBP3, ATAD5, LINC00115, QSER1, MDM4, RNF44, GRAMD2A,
PIBF1, LOC100287401, POC5, NDC80, PLAG1, LOC100510692, PITPNA-AS1, PLGLB2, MAMDC2, VPS13A, DSCR8, ANKRD42, MNS1, SNORA71B, KIF14, RPS11, EPSTI1, SLC25A21-AS1, AMY1A, STON1, LENG8, ZNF436-AS1, ZNF204P, POLI, KBTBD3,
CIP2A, USP9Y, LINC00622, NME9, DDX60L, OMA1, LOC100510649, ZNF334, CEP162, IK, LOC102606465, NCAPD2, GPSM2, RPGR, H2AC6, C5orf34, LOC100507226, LOC100505946, TRAPPC2, SCLT1, HNRNPU, GEN1, PLA2G4A, LOC100287896, DDX60,
TTK, LOC100129550, ZNF117, LOC653602, SEC24B-AS1, KIF20B, LOC100505497, PLSCR1, ANKRD12, IRF9, ZNF292, IFT74, LOC100288069, ZFP62, KIF5B, IFI44L, RGPD4, NME5, HSD17B6, LOC100132352, LINC01448, OR1A1, LOC100289230, TIPE1, HMGN5,
RUMY4, ZNF492, IFIT3, HELZ, ZNF702P, MIR503HG, INTU, EPR1, KIF11, AUH, ZNF519, LINC00899, CEP290, IFI44, DNER, NECTIN4, TRIM6, ANP32E, STRIP2, LOC100510697, PNRC1, ARID4A, ZNF43, JMY, LOC729218,
GPX8, FKSG49, RIGI, RASEF, LRRC34, AMY2B, PTGR2, NYNRIN, CAVIN2, GATAD2B, CD160, MEFV, LOC100507237, TCAM1P, ZNF195, KIF15, PRKXP1, MIR21, TSLP, HAUS3, LOC100505971, GOLGA8G, ETAA1, PCF11, LNP1,
NMI, SEPSECS, CDKN3, ZNF766, HSPA4L, MIR646HG, XPC, LRRCC1, LINC00520, KIF18B, ABCA11P, ANKRD20A9P, GCC2, KRABD4, ZNF658, SPDYE1, BUB1B, CDK1, CENPF, EPS8, TMEFF2, BPTF, IL6, CROT, TRIM22,
TBC1D3H, RSKR, CEP44, ATOSA, PLSCR4, GAS2L3, FILIP1L, SPINK5, LYRM7, CENPC, H2BC12, METTL18, TSLIG3B, NMRAL2P, LOC100287497, ZNF835, IFT88, IFIH1, POTEM, LOC439911, HMMR, LOC100128175, TTC32, LOC100506948, DLGAP5,
HACE1, VMP1, LOC283588, MND1, ZNF490, ZNF124, ZNF528, C18orf54, MT-ND6, TLR3, MX2, USP18, LOC440434, LOC100506828
